# primidone-5323

Organism: Homo sapiens
Source: Harmonizome dataset CMAP Signatures of Differentially Expressed Genes for Small Molecules
Set type: small molecule perturbation
Association: gene-small molecule associations by differential expression of gene following small molecule perturbation
Measurement: gene expression by microarray

Increased expression (100):
- KMT5A (lysine methyltransferase 5A)
- TRIM25 (tripartite motif containing 25)
- SYN2 (synapsin II)
- UBXN1 (UBX domain protein 1)
- KLF4 (KLF transcription factor 4)
- SLC23A2 (solute carrier family 23 member 2)
- HPS1 (HPS1 biogenesis of lysosomal organelles complex 3 subunit 1)
- PLEKHG6 (pleckstrin homology and RhoGEF domain containing G6)
- CABIN1 (calcineurin binding protein 1)
- ZNF37BP (zinc finger protein 37B, pseudogene)
- CEP162 (centrosomal protein 162)
- SIRT5 (sirtuin 5)
- A1CF (APOBEC1 complementation factor)
- ABCD1 (ATP binding cassette subfamily D member 1)
- CRABP1 (cellular retinoic acid binding protein 1)
- CORT (cortistatin)
- KCTD20 (potassium channel tetramerization domain containing 20)
- IFI6 (interferon alpha inducible protein 6)
- FGD1 (FYVE, RhoGEF and PH domain containing 1)
- PXN (paxillin)
- EPOR (erythropoietin receptor)
- MED9 (mediator complex subunit 9)
- DHX34 (DExH-box helicase 34)
- EPHA1 (EPH receptor A1)
- NF1 (neurofibromin 1)
- BTBD7 (BTB domain containing 7)
- INO80D (INO80 complex subunit D)
- HOXA4 (homeobox A4)
- KRT17 (keratin 17)
- TBL1Y (transducin beta like 1 Y-linked)
- ZER1 (zyg-11 related cell cycle regulator)
- NAAA (N-acylethanolamine acid amidase)
- RUFY3 (RUN and FYVE domain containing 3)
- ATXN2L (ataxin 2 like)
- H2AC14 (H2A clustered histone 14)
- CIDEB (cell death inducing DFFA like effector b)
- TREX1 (three prime repair exonuclease 1)
- CLEC11A (C-type lectin domain containing 11A)
- RPL26 (ribosomal protein L26)
- DST (dystonin)
- MAFG (MAF bZIP transcription factor G)
- SLC7A8 (solute carrier family 7 member 8)
- MOBP (myelin associated oligodendrocyte basic protein)
- KRIT1 (KRIT1 ankyrin repeat containing)
- NDE1 (nudE neurodevelopment protein 1)
- GRK5 (G protein-coupled receptor kinase 5)
- LYST (lysosomal trafficking regulator)
- ZNF75D (zinc finger protein 75D)
- TRIM31 (tripartite motif containing 31)
- RIOK3 (RIO kinase 3)
- SCN1B (sodium voltage-gated channel beta subunit 1)
- SPINK5 (serine peptidase inhibitor Kazal type 5)
- HK2 (hexokinase 2)
- ASPH (aspartate beta-hydroxylase)
- DOCK1 (dedicator of cytokinesis 1)
- BMP1 (bone morphogenetic protein 1)
- FAXDC2 (fatty acid hydroxylase domain containing 2)
- NOD1 (nucleotide binding oligomerization domain containing 1)
- FZR1 (fizzy and cell division cycle 20 related 1)
- KYAT1 (kynurenine aminotransferase 1)
- FGFR1 (fibroblast growth factor receptor 1)
- ZFTRAF1 (zinc finger TRAF-type and ring finger containing 1)
- CFLAR (CASP8 and FADD like apoptosis regulator)
- SLC27A6 (solute carrier family 27 member 6)
- FGF12 (fibroblast growth factor 12)
- C19orf73 (chromosome 19 open reading frame 73)
- MET (MET proto-oncogene, receptor tyrosine kinase)
- SLC30A5 (solute carrier family 30 member 5)
- SUGP1 (SURP and G-patch domain containing 1)
- BTRC (beta-transducin repeat containing E3 ubiquitin protein ligase)
- MALT1 (MALT1 paracaspase)
- EGFR (epidermal growth factor receptor)
- RECQL5 (RecQ like helicase 5)
- ATP9A (ATPase phospholipid transporting 9A)
- DTX2P1-UPK3BP1-PMS2P11 (DTX2P1-UPK3BP1-PMS2P11 readthrough, transcribed pseudogene)
- ZNF589 (zinc finger protein 589)
- ZNF710 (zinc finger protein 710)
- MXD3 (MAX dimerization protein 3)
- PBXIP1 (PBX homeobox interacting protein 1)
- GAL (galanin and GMAP prepropeptide)
- ELOVL5 (ELOVL fatty acid elongase 5)
- MBOAT7 (membrane bound acylglycerophosphatidylinositol O-acyltransferase MBOAT7)
- APBB2 (amyloid beta precursor protein binding family B member 2)
- POU4F1 (POU class 4 homeobox 1)
- MYL4 (myosin light chain 4)
- RPL10 (ribosomal protein L10)
- ERN2 (endoplasmic reticulum to nucleus signaling 2)
- BAIAP2 (BAR/IMD domain containing adaptor protein 2)
- JRK (Jrk helix-turn-helix protein)
- CCDC85C (coiled-coil domain containing 85C)
- ACTG2 (actin gamma 2, smooth muscle)
- TMEM63A (transmembrane protein 63A)
- AKAP7 (A-kinase anchoring protein 7)
- ZBTB6 (zinc finger and BTB domain containing 6)
- SETD1A (SET domain containing 1A, histone lysine methyltransferase)
- DYNC2H1 (dynein cytoplasmic 2 heavy chain 1)
- ITGB5 (integrin subunit beta 5)
- MDM2 (MDM2 proto-oncogene)
- ZFP36L2 (ZFP36 like 2 zinc finger CCCH-type)
- ZNF79 (zinc finger protein 79)

Decreased expression (98):
ACSS3, ACVR2A, ADORA2B, ADPGK, AKR1C3, ANKFY1, APH1B, APOD, ASB8, ATG7, C14orf132, CAMKMT, CDKL3, CENPT, CHEK2, COQ6, COQ8A, CPTP, CYP1A1, DNAJB2, GLB1L2, GMIP, GPR19, GRWD1, GSTM2,
HIRIP3, IGFLR1, INF2, ITGA2, JRKL, KIAA0232, KIAA0894, KIFAP3, KLK6, MAFB, MICALL2, MKNK2, MLYCD, MSX1, MTCL1, NBEAL2, NIPSNAP2, NPY1R, NVL, OPN3, OSMR, PAFAH1B2, PECR, PEMT, PIGZ,
PLD3, POMZP3, PRR15L, PTPN4, RAI14, RAMP1, RANGRF, RBM42, RESF1, RHBDF2, RIBC2, RNASEL, RNF113A, RNF123, RPAP2, SCAI, SEC61A2, SLC38A10, SMAGP, SND1-IT1, SOX12, SPSB1, STX10, SYT17, SYTL2,
TEDC2, TEX30, TIMM9, TMOD3, TPST1, TRAPPC12, TRIM52, TRMT2A, TTI2, UBE2O, VWA1, WDR13, YJU2, ZBED1, ZNF14, ZNF239, ZNF329, ZNF331, ZNF35, ZNF408, ZNF571, ZNF586, ZNF675
